PGAP2
Homo sapiens, Harmonizome dataset CM4AI KOLF21J CRISPRi Gene Perturbation Atlas

post-GPI attachment to proteins 2 (NCBI Entrez Gene Database, 27315)

Set type: gene perturbation
Association: gene-gene perturbation associations by differential expression of gene A following perturbation of gene B
Measurement: gene expression by RNA-seq

Increased expression (225):
CCDC152, PAX6, ZNF471, PEAR1, LAMA4, PSKH2, ZFP57, PRELP, JSRP1, OPLAH, DGCR6, ITGBL1, OVOL3, INHBE, SCARA5, PTPN22, PRPH2, ISLR2, C1orf232, PITX3, RHOJ, NTN5, TSPAN14, SMIM41, ZNF875,
FAM216B, IL2RA, TCP11, DNASE1L2, CD209, CCNJL, CORO6, ACR, TMEM144, SIX3, CST11, SLC25A47, IL4I1, DIO3, CHRNG, SPAM1, CX3CR1, GLUD2, ARHGEF15, UNC45B, RFPL3, C11orf87, NRROS, ATF7, ZNF615,
ARPP21, HCRTR2, SLC30A2, TUBB1, PCDHB7, SLC35G5, ZNF467, SOX14, NCF2, RLN3, LASP1, NFAM1, MOGAT3, CATSPERH, ALDOB, DDC, EIF4H, MCHR2, AVPR1A, CAPN9, DUSP8, RD3, FMO1, TOGARAM1, SQOR,
DERPC, ACKR5, NICOL1, LOC124906010, OR52P1, KASH5, CBLIF, GK3, SLURP2, LOC124906892, SLC2A5, IQCF1, PROZ, SCRT2, CYP3A4, FAM78A, DDX19B, TUBA3D, TFPI, ARL5C, PRB4, RAB44, TLR2, NR0B1, PGA3,
ASB5, UGT2B4, GATA3, KL, CNTN4, CNTN6, HNF1A, GPR84, PLEK2, FAM3D, AKNAD1, SPO11, OAZ3, CPA2, CBX8, NREP, TNFRSF10A, PCDHGA2, COL17A1, CAMK2B, CST5, LRTM2, ZMYND10, PKLR, SMIM22,
GAL3ST2, TMEM132E, ZNF132, EDN3, DYDC1, ZCCHC12, P2RX1, FBXO40, CLEC1A, MOBP, NMBR, POU4F1, KCNA5, ESPNL, ADAM18, GOLGA8M, CYP2D6, IP6K3, ARL13A, EGR2, SST, CFAP47, LENEP, SLCO2B1, TAAR1,
ITGB3, RIPPLY2, ITGAL, ASCL2, PARP15, ACADL, APOL4, ANGPTL3, DBH, CLCNKB, ACAN, TEX38, ICAM2, XCR1, ASCL5, RCC1, PADI1, PPP1R3A, MMP13, KIF12, FAM9B, CLCA2, KIF4B, NOL11, CMPK2,
DDX4, NUTM2D, TECRL, ABCA10, BAG1, FITM1, DEFB134, CFAP54, CERS4, TNS4, PSMD13, DENND4C, CFAP61, HUNK, DNAAF1, ACTL6A, SLC6A16, HYAL3, CENPK, SMKR1, RNF34, ZSCAN2, DEMA1, ZNF736, ORAI2,
OLFML1, SF3A3, CCDC138, FSCN1, PPIL6, SNTA1, SMARCAD1, TMEM35B, PTPRZ1, TSKU, PUM2, RAB39B, PALS2, PRKACB, CCNL2, HNRNPM, KIF9, GSG1L, ABCB8, SEPTIN6, JAKMIP2, COL14A1, ENG, BMPR1B, GSDME

Decreased expression (94):
- ADPRH (ADP-ribosylarginine hydrolase)
- CPSF1 (cleavage and polyadenylation specific factor 1)
- CNDP1 (carnosine dipeptidase 1)
- MIER1 (MIER1 transcriptional regulator)
- M1AP (meiosis 1 associated protein)
- LRCH3 (leucine rich repeats and calponin homology domain containing 3)
- BMP8A (bone morphogenetic protein 8a)
- TENT4B (terminal nucleotidyltransferase 4B)
- TSKS (testis specific serine kinase substrate)
- CCDC167 (coiled-coil domain containing 167)
- MSH4 (mutS homolog 4)
- FOXO6 (forkhead box O6)
- ADRA1D (adrenoceptor alpha 1D)
- FAM89A (family with sequence similarity 89 member A)
- KDM5C (lysine demethylase 5C)
- SOX21 (SRY-box transcription factor 21)
- GMPR (guanosine monophosphate reductase)
- USP10 (ubiquitin specific peptidase 10)
- ADAM15 (ADAM metallopeptidase domain 15)
- PRKAA2 (protein kinase AMP-activated catalytic subunit alpha 2)
- LOC390937
- NFYA (nuclear transcription factor Y subunit alpha)
- MBTD1 (mbt domain containing 1)
- ADCK2 (aarF domain containing kinase 2)
- WTIP (WT1 interacting protein)
- WDR49 (WD repeat domain 49)
- PKP3 (plakophilin 3)
- CFAP73 (cilia and flagella associated protein 73)
- RPL7A (ribosomal protein L7a)
- IKBKB (inhibitor of nuclear factor kappa B kinase subunit beta)
- PCP4L1 (Purkinje cell protein 4 like 1)
- KYNU (kynureninase)
- ASIC4 (acid sensing ion channel subunit family member 4)
- DUXB (double homeobox B)
- PTGER3 (prostaglandin E receptor 3)
- CACNG2 (calcium voltage-gated channel auxiliary subunit gamma 2)
- VSTM2L (V-set and transmembrane domain containing 2 like)
- KCNRG (potassium channel regulator)
- RIMBP2 (RIMS binding protein 2)
- NPPC (natriuretic peptide C)
- RNF113B (ring finger protein 113B)
- NME5 (NME/NM23 family member 5)
- MTMR11 (myotubularin related protein 11)
- CSP2 (CS pseudogene 2)
- RNF112 (ring finger protein 112)
- VEGFD (vascular endothelial growth factor D)
- ERFE (erythroferrone)
- SV2C (synaptic vesicle glycoprotein 2C)
- CLRN1 (clarin 1)
- TENT5D (terminal nucleotidyltransferase 5D)
- ARG1 (arginase 1)
- RANBP3L (RAN binding protein 3 like)
- DRD3 (dopamine receptor D3)
- ADAP1 (ArfGAP with dual PH domains 1)
- PCDHAC1 (protocadherin alpha subfamily C, 1)
- ARHGAP40 (Rho GTPase activating protein 40)
- NPIPB15 (nuclear pore complex interacting protein family member B15)
- DNAH8 (dynein axonemal heavy chain 8)
- ACRBP (acrosin binding protein)
- NLRP1 (NLR family pyrin domain containing 1)
- UNC5A (unc-5 netrin receptor A)
- TSPAN1 (tetraspanin 1)
- PADI4 (peptidyl arginine deiminase 4)
- GNGT2 (G protein subunit gamma transducin 2)
- ADM5 (adrenomedullin 5 (putative))
- ACKR3 (atypical chemokine receptor 3)
- PTGDR (prostaglandin D2 receptor)
- DGKD (diacylglycerol kinase delta)
- ENPP4 (ectonucleotide pyrophosphatase/phosphodiesterase 4)
- ATP1A3 (ATPase Na+/K+ transporting subunit alpha 3)
- CHP2 (calcineurin like EF-hand protein 2)
- LOC112694756 (uncharaterized LOC112694756)
- TMEM200C (transmembrane protein 200C)
- C17orf100 (chromosome 17 open reading frame 100)
- SLC67A1 (solute carrier family 67 member 1)
- KCNMB4 (potassium calcium-activated channel subfamily M regulatory beta subunit 4)
- MEF2D (myocyte enhancer factor 2D)
- ACAT2 (acetyl-CoA acetyltransferase 2)
- STOX1 (storkhead box 1)
- TMEM181 (transmembrane protein 181)
- DHX30 (DExH-box helicase 30)
- LMO1 (LIM domain only 1)
- COQ4 (coenzyme Q4)
- KDELR1 (KDEL endoplasmic reticulum protein retention receptor 1)
- HSBP1L1 (heat shock factor binding protein 1 like 1)
- ARID3B (AT-rich interaction domain 3B)
- YIPF4 (Yip1 domain family member 4)
- LANCL1 (LanC like glutathione S-transferase 1)
- LRRN1 (leucine rich repeat neuronal 1)
- UBP1 (upstream binding protein 1)
- JAKMIP1 (janus kinase and microtubule interacting protein 1)
- ACSF3 (acyl-CoA synthetase family member 3)
- OR56A1 (olfactory receptor family 56 subfamily A member 1)
- AMN1 (antagonist of mitotic exit network 1 homolog)
